# Perturb_6880_KO_MUC3A_SRP371276

Organism: Homo sapiens
Source: Harmonizome dataset PerturbAtlas Signatures of Differentially Expressed Genes for Gene Perturbations
Set type: gene perturbation
Association: gene-gene perturbation associations by differential expression of gene A following perturbation of gene B
Measurement: gene expression by RNA-seq

KO perturbation targeting MUC3A in HCT116 cell line (Study accession: SRP371276) (PerturbAtlas)

Increased expression (18):
DKK4, DHRS2, APOBEC3G, SLC16A6, OAS1, KRT5, PARP10, RERG, SEMA3A, KRT23, IFIT2, HLA-DPA1, IFIT3, ZNF804A, APOL6, KRT13, OASL, SLC6A20

Decreased expression (15):
ICAM1, NECTIN3, HNF1B, DIAPH2, ZNF426, LARGE1, TNFSF18, SLC1A3, KRT7, CYP24A1, NAV3, TENM3, PLPP3, RGS2, CPEB2
